Organism: Mus musculus
Source: Enrichr library Disease Perturbations from GEO
Set type: genes differentially expressed in disease samples or models against controls
Resource: http://www.ncbi.nlm.nih.gov/geo/

Up-regulated or higher (293):
Zic1 Rab7b H2-Q7 Slc11a1 Gzma Epsti1 Slfn8 Aif1 Cfp Chi3l1 Ncf4 Hells Fcrl2 Lilrb4a C1qa Hck Cdh11 Tk1 Slc37a2 Col3a1 Serpine1 Ighg1 Pilra Stab1 Cd53
3930401B19Rik Pttg1 Cenpa Fbln2 Gbp8 Msr1 Fermt3 Sprr2a1 Mndal Nckap1l C1qtnf3 Mcm6 Fcgr4 C1qtnf6 Ccl3 Psmb10 Adam12 Bcl2a1a Fcgr1 Il1r2 Ncf2 Cndp2 Slfn4 Il2rg Mmp3
Ifi204 Cpxm1 Slc40a1 Lypd8l Ly86 Stat1 Slc15a3 Plac8 Lcn2 Ncapg2 Pecam1 Gpr15lg Ifi209 Mcm5 Hcls1 Itgax Adgre1 Cd48 Ncf1 Cd274 Ctss Ch25h Iigp1 Ms4a7 Gm7536
Gpsm3 Hoxc8 Igsf6 Cxcl10 Col5a2 Igtp Cyp1b1 Gbp7 H2-DMa Ms4a6c S100a8 Cd52 Thbs2 Slamf8 Ripk3 Tfec Ccl8 Evl Lcp1 GM2397 Cd300lf Sh3bgrl3 Evi2b Col1a2 Npc1
Bub1b Aplnr AF251705 Sfrp2 Myo1g Ccnb2 Col8a1 Rpgrip1 Arhgdib Fam111a Samsn1 Cd300ld Il33 Mmp23 Tnnc1 Xdh Coro1a Ccl6 C3ar1 Ccr1 Glipr1 Spp1 Ccr2 Mki67 Mup10
Arg1 Ccl7 Samhd1 Cd84 Tgtp1 Bst2 Wfdc21 Mest Otulinl C1qc Slfn1 Tlr1 H2-Q10 Serpina3g Csf1r Irf7 Rrm2 Ccna2 Gpnmb Gbp2b Ccl2 Ccn5 Mrc1 Fyb1 Cyp4f18
Cd300a Myo7a Sox7 Ifi211 Pira1 Slamf9 Smc2 Pf4 Itgb2 Fpr2 Ptprc Ms4a6d Trim30a Cks2 Ctla2a Ebi3 Srgn Itgam Ctla2b Gbp2 Il1rn Ltbp2 Nrros Fxyd5 Nid2
Cxcl2 Acod1 Psmb8 H2-Q6 Lgmn Ms4a4b Il1b Myh7 Clec4e Plek Clec4a2 Ptpn6 Adm Lpxn Csf2rb2 Klra3 C1qb Klrd1 Spi1 Cd72 Mcub Fcer1g H2-Eb1 Ms4a6b Myh3
Irgm1 Il18bp Fcgr2b Il6 Cxcl12 Ctsc Clec7a Tfpi2 Rpl17 Tgfbi Cytip Nkg7 Oasl2 Upp1 Ccl5 Shcbp1 Cybb Abca1 Alox5ap Clec4n Birc5 Dbp Gpr65 Ifi47 Hacd4
Mmp8 Tnni1 Socs3 Psmb9 F7 Fcgr3 Mad2l1 Irf8 Ifi30 Col5a1 Ifi205 Was Cdk1 Mfap1a Vcam1 Apobec3 Ptx3 Clec4d Ppbp Irgm2 S100a9 Trim34a Timp1 Ear2 H2ac23
Fpr1 Sirpa Adamts5 Laptm5 Ccr5 Mmp12 Tspan4 Selplg Cxcl9 Ccl9 Ifit2 Ifit3 Tyrobp Slfn2 Pirb Sprr2a2 Cd68 Dock2 Mpeg1 Tmem106a Rsad2 Cd38 Pld4 Chil3 Ccl12
Saa3 Ighg2b AU020206 Themis2 Mefv Postn Syk Lst1 Gbp3 Ms4a4c Fstl1 P2ry6 Gzmb Slpi Tnnt1 Hmox1 Rad51 Zbp1

Down-regulated or lower (307):
1700088E04Rik, 2310065H11Rik, 2610528J11Rik, Abca8a, Abhd1, Abhd14b, Abhd3, Acox2, Acsm1, Acta1, Actc1, Actg2, Adamdec1, Adh7, Ager, Agr2, Agr3, Akr1c12, Akr1c18, Aldh1a1, Aldh3a1, Aoc1, Aox3, Apobec2, Aqp5,
Arhgdig, Asgr1, Atp1b1, Atp2a1, Atp6v0e2, Atp6v1b1, Atp6v1c2, AU021092, Bace2, Baiap2l1, Bbs2, Bcam, Bex4, Bmal1, Bnipl, Bpifa1, Bpifb1, Bpifb2, Ca3, Ca8, Cadps2, Calca, Calml3, Calml4, Cbr2,
Cckar, Ccl20, Ccl21a, Cd177, Cd24a, Cdh1, Cdh16, Cdo1, Celsr1, Ces1e, Cfap141, Cfap61, Cfd, Chad, Chga, Chka, Cidea, Cilp2, Ckm, Cldn10, Cldn3, Cldn7, Cldn8, Clic3, Cmtm8,
Cmya5, Cnn1, Col4a5, Cox8b, Crisp3, Csrp3, Ctf1, Cxcl15, Cyp2a5, Cyp2b10, Cyp2e1, Cyp2f2, Cyp2s1, Cyp4a12a, Cyp4b1, Dalrd3, Dcpp1, Dcpp2, Dcpp3, Dennd11, Derl3, Dio1, Dkk2, Dmbt1, Dmkn,
Dnai4, Dnaja4, Dnajb1, Dnajb2, Dnajb4, Drc1, Drc3, Dsp, Dusp14, Dusp2, Eef1a2, Egf, Elapor1, Enpp5, Epas1, Epb41l5, Epcam, Ephx1, Ephx2, Erich3, Esrp1, Fam174b, Fam3d, Fasn, Fcgbp,
Fgf1, Fgfbp1, Fhdc1, Fmo3, Folr1, Fosb, Foxa1, Foxa2, Foxj1, Gabrp, Gdpd1, Gdpd2, Gipc2, Gjb1, Gm16136, Gp2, Gpx2, Gsta3, Gstm1, H2-Ea, Higd1c, Homer2, Hspa1a, Hspa1b, Hspa4l,
Hspb1, Hsph1, Id4, Igh-VJ558, Igkv6-23, Igsf5, Inmt, Irf6, Isl1, Itga8, Iyd, Jchain, Kcnk1, Kcnk2, Kera, Krt15, Krt18, Krt19, Krt23, Krt4, Krt5, Krt7, Krt8, Lipf, Tbx1,
Llgl2, Lman1l, Lrrc23, Lrrc26, Ltbp4, Ltf, Mal2, Mlf1, Mlxipl, Mns1, Mpz, Msln, Muc1, Muc5b, Myh14, Myh4, Myh8, Myl3, Myl9, Mylk, Mylpf, Myot, Nipal2, Nkx3-1, Nme5,
Npnt, Otud7b, Padi1, Pax8, Pcsk2, Pdlim3, Perp, Pgam2, Pglyrp1, Pigr, Plekhb1, Plet1, Pon1, Porcn, Ppl, Ppp1r1b, Mbp, Prom1, Prom2, Prss8, Pth, Pvalb, Pygm, Rab25, Rag1,
Ramp1, Rap1gap, Reep6, Reg3g, Reln, Retnla, Rgl3, Rgs11, Rhpn2, Rnf186, Rsph1, Rsph9, Ryr1, Saxo4, Sbp, Scg2, Scg5, Scgb1a1, Scgb1b27, Scgb2b27, Scgb3a1, Scgb3a2, Scnn1a, Scnn1b, Serpinb11,
Sfi1, Sftpa1, Sh3bgr, Sim2, Slc13a2, Slc15a2, Slc22a23, Slc25a35, Slc26a7, Slc39a4, Slc44a3, Slc44a4, Slc45a3, Slc4a5, Slc5a8, Slc60a1, Slc6a15, Sln, Smpx, Sox2, Sox21, Spa17, Spdef, Spint1, Spint2,
Mucl2, Stard10, Sult1c1, Sult1d1, Tcn2, Tekt1, Tff2, Tg, Tgm3, Thrsp, Tjp3, Tlcd4, Tmc4, Tmem184a, Tmem87a, Tmprss13, Tmprss2, Tmt1a2, Tnmd, Tnnc2, Tnnt3, Tpo, Tppp3, Tspan1, Tst,
Ttn, Ucp1, Unc13b, Wfdc1, Wfdc18, Wfdc2, Wnt4

Set: Lung transplant rejection C0729958 mouse GSE3418 sample 83
Study: GSE3418
